Paraoxonase Proapopotic Pseudomonas Aeruginosa GSE65935 1
Mus musculus, Enrichr library RNAseq Automatic GEO Signatures Mouse

Study: GSE65935
Set type: genes differentially expressed between conditions of a GEO RNA-seq study

Up-regulated or higher (250):
2310022B05Rik, Abcb10, Acly, Actg1, Ahcyl, Ak4, Aldoa, Amot, Angptl2, Anxa6, Apln, Arhgap18, Arhgap28, Armcx2, Aspn, Atp8b2, Aurkb, B3gnt9, Bgn, Bhlhe40, Bicc1, Bmp4, Bnip3, Bnip3l, Bsg,
C1s1, Ca9, Cacna1c, Calm1, Capn6, Cav1, Cavin1, Cavin3, Cbr2, Ccdc80, Cd248, Cd34, Cd81, Cdh11, Cdon, Cercam, Chd9, Clip3, Cnn2, Col1a1, Col1a2, Col3a1, Col5a1, Col6a1, Col6a2,
Col6a3, Cope, Copz2, Crabp1, Creb3l1, Creb3l2, Crip1, Ctxn1, Cul7, Cxcl12, Cyb5r3, Cyp51, Cyth3, Dag1, Dbi, Ddah2, Dhcr24, Dhcr7, Dkk3, Dnm1, Dnpep, Dynlt1f, Egln1, Ehd2, Elovl6,
Emp3, Eno1, Enpp2, Epas1, Hlf, Ephb4, Eya1, Fabp5, Fads2, Fam114a1, Fam162a, Fasn, Fat4, Fbln5, Fdft1, Fdps, Fgfbp1, Flt1, Fscn1, Fstl1, Ftl1-ps1, Ftl2-ps, Fzd1, Fzd2, Gapdh, Gas1,
Gas2, Glis3, Gm13456, Gm15280, Gm15459, Gpc1, Gpi1, Gstm1, Hcfc1r1, Higd1a, Hmgcr, Hmgcs1, Hsd17b7, Hspa8, Dap, Idh1, Idi1, Ifitm2, Inf2, Insig1, Kank2, Kdelr1, Kdelr2, Lbh, Ldha,
Ldlr, Lima1, Lmna, Lmo7, Lox, Loxl2, Lpar1, Lpin1, Lrrc17, Lss, Lxn, Mab21l1, Macroh2a2, Maged1, Maged2, Map1a, Mapk3, Marcks, Matn2, Mfap5, Mki67, Mme, Mospd3, Mrc2, Mvd,
Mxd4, Nedd9, Neil3, Nid1, Nid2, Nrep, Nsdhl, Ogn, Olfml2b, Olfml3, Ost4, P4ha1, P4ha2, P4hb, Palld, Papss1, Pbx1, Pcdh18, Pcolce, Pdgfra, Pdk1, Pfkl, Pgam1, Pgk1, Pgm2,
Phtf1, Pkm, Pla2g7, Plat, Plod2, Postn, Prkar2b, Pros1, Prrx2, Psd3, Pten, Ptprq, Pmp22, Tns1, Rcn3, Rgl1, Rnd3, Rnf150, Rrbp1, S100a11, S100a4, S100a6, S1pr1, S1pr3, Scd1,
Scd2, Sec23a, Sec24d, Sema5a, Serpinf1, Sesn3, Sgk1, Slc25a1, Slc27a3, Slc38a4, Slc6a6, Slit3, Snapin, Acat2, Sparc, Sqle, Srebf1, Srebf2, Stard4, Sulf2, Synpo, Tbc1d8b, Tbl2, Tenm3, Tgfb3,
Tgfbi, Tgfbr2, Thbs1, Timp3, Tmem119, Tmem263, Tmem45a, Tmsb4x, Tpi1, Tram1, Tram2, Trp53inp2, Ttyh3, Tuba1a, Tubb4b, Tubb5, Vasn, Vcl, Vegfd, Vim, Wdr6, Wnt5a, Zfp395, Zfp521

Down-regulated or lower (250):
Abcb1b, Abce1, Abcf2, Adamtsl3, Adar, Aff1, Afg2a, Aftph, Agfg1, AIM1, Ank, Ankrd1, Anxa3, Apobec1, Apol9a, Apol9b, Arl14ep, Arpc5l, Ascc3, Asns, Ass1, Atf3, Atf6, Azin1, B2m,
Bcat1, Bst2, Btaf1, Capza1-ps1, Casp4, Ccar1, Ccl2, Ccl5, Ccl7, Ccnd2, Cd274, Cebpg, Cers6, Chac1, Chka, Chuk, Ciart, Cldn12, Cnbp, Creb5, Cth, Cxadr, Cxcl1, Cxcl10, Cyb5r1,
Dcp2, Ddx18, Ddx21, Ddx60, Dennd4a, Dhrs9, Dnajc2, Dtx3l, Eea1, Ehd4, Eif2ak2, Eif5, Epha2, Erlin1, Esf1, Etf1, Fam171b, Farsb, Ftl1, Fyn, Gadd45a, Gars1, Gbp2, Gbp3, Gbp6,
Gbp7, Gbp9, Glce, Gnl3, Got1, Gpat3, Gpnmb, Gpr137b, Gtpbp10, Gtpbp2, Gvin1, Gvin2, H2-D1, H2-K1, H2-Q4, Heatr1, Helz2, Herc6, Herpud1, Hmga1, Hmga2, Hspa9, Hspd1, Ifi203, Ifi204,
Ifi211, Ifi44, Ifih1, Ifit1, Ifit2, Ifit3, Ifit3b, Ifrd1, Igtp, Impact, Ipo7, Irf7, Irgm1, Irgm2, Isg15, Klf6, Lamb1, Dld, Ldlrad3, Leprotl1, Lgals3bp, Lhfpl2, Ltv1, Map1b, Marchf5,
Mindy3, Mlkl, Mthfd2, Mx2, Naa25, Nars1, Nat10, Neo1, Niban1, Nlrc5, Myc, Nop14, Nop58, Nucleolin, Nupr1, Oas1a, Oas1b, Oas1g, Oas2, Oas3, Oasl1, Oasl2, Odc1, Oxr1, Parp12,
Parp14, Parp9, Pawr, Pdzd8, Phf11d, Plin2, Pogk, Polr1a, Ppa1, Ppp1r15a, Prep, Prkg2, Prmt3, Prune2, Psmd8, Psph, Lars1, Pvr, Qsox2, Rab39b, Rars1, Reep6, Rheb, Rhob, Rigi,
Rnf213, RP24-560O24.2, Rpl12, Rpl3-ps1, Rps3a2, Rps3a3, Rrm2b, Rsad2, Rsl1d1, Rtp4, Saa3, Scarb2, Sdad1, Set, Sft2d2, Shmt2, Sinhcaf, Sirt1, Skil, Slc1a5, Slc25a37, Slc38a1, Slc6a9, Slc7a11, Slc7a1,
Slc7a5, Slfn9, Snai2, Snx10, Sp100, Sqstm1, Stam, Stat1, Stat2, Stbd1, Steap1, Strbp, Tank, Tars1, Tbpl1, Tcea1, Tgtp1, Timm8a1, Tlk2, Tlr3, Tmcc3, Tmem106a, Tmem126a, Tmem140, Tor3a,
Trib3, Trim21, Trim25, Trim30a, Trim30d, Trim44, Trpc1, Ttc39b, Txnip, Txnrd1, Ube2g2, Usp18, Usp36, Wars1, Wdr12, Wdr43, Wdr75, Wdr77, Xaf1, Xpo5, Xpot, Zbp1, Zbtb18, Zc3hav1, Zfas1
